Stat3 deficiency mouse GSE6846 sample 85
Mus musculus, Enrichr library Gene Perturbations from GEO

Study: GSE6846
Set type: genes differentially expressed after knockdown, knockout, mutation or overexpression of the named gene
Resource: http://www.ncbi.nlm.nih.gov/geo/

Up-regulated or higher (322):
Rgcc, Ctsd, Cd44, Tmt1a3, Sat1, Ywhaq, Krtap17-1, Cd52, Lcn2, Rpl4, Cd83, Zfand5, Snx2, Atf3, Cd200, Eci1, Rps23, Coq10b, Selenof, Marcksl1, Serp1, Aox3, Actb, Rnase4, Vasp,
Gm8801, Tomm20, Zfas1, H3f5, Rps9, Psmb9, Sftpb, Itgb2, Ramp3, Ctsh, Sftpd, Arl1, Spp1, Cap1, Wdr1, Rpl12, H2-Aa, Rpl11, Nptn, Fcer1g, Rpl17-ps10, Capza2, P2ry10, Calm2, Pcna,
Oat, Ccr7, Rpl9, Plagl1, Csf1r, Vasn, Cd53, Cct6a, Clec4n, Rpl41, Lsp1, Gzma, Cpm, Vim, Arl6ip5, Rpl14-ps1, Rps7, Rab7, Lgals3, Eeig2, Wsb1, Tcl1b3, Gstt1, Maob, Srgn,
Tlr2, Arf1, Rpl10a, Slc38a2, Csrp1, Atp5f1b, S100a8, Ifi27l2a, Cd68, Laptm4a, Cd81, Clic4, Itprid2, Csde1, Prpf8, Ifi205, H2-D1, Wls, Tyrobp, Sumo2, Chi3l1, Nrn1, Igkv6-23, Hspa5, Sqstm1,
Ptgs2, Rapgef2, Srsf5, Eif3e, Cish, Ctsz, Mpc1, Srsf2, Ccrl2, Cat, Il18, Basp1, BC023105, Gprc5a, Tmsb10, Plbd1, Nipal1, Hnrnpf, Fgfr2, Rbm7, Chil3, Arf4, Hbegf, Rcan1, Il1b,
Atp6v0d2, Glul, H2-K1, Atf4, Igkv8-30, Srsf7, Ifi30, Nme2, Hmgn2-ps1, Cdc42, Lgi3, App, Fdx1, Tgm2, Rps3, Eif5, Srsf3, Dnaja1, Rpl5, Itm2b, Ddx17, Ifitm3, Rap1b, Ppia, Ly6i,
Ifi27, Hbb-b1, Selenok, Clint1, Clu, Myc, Lgals1, Rps24, Picalm, LOC100504949, Pkm, Tpm4, Pnp, Rpl19, Fcgr3, Psmb7, Sh3bgrl, RAB1, Il33, Tnfrsf12a, Eif1, H2-Q7, Cd9, Ube2d3, Ccl9,
Slc12a2, Tgtp1, Chia1, Lilrb4a, Hspa1b, Clec4e, Tmsb4x, Myh6, Klf4, Ca4, Tcp11l2, H3f3a, Pfn1, Xdh, Apoe, Myh7, Baiap2l1, Oser1, H3f3b, Fam117a, Actr3, BC094435, Ppic, Cnbp, Pi4k2b,
Ly6a, H2-T23, Rps25, Msn, Manf, Arg2, Ptbp1, Nfe2l2, Rps15a, Atp6v1a, Plet1, Igtp, B2m, Cd36, Gjb6, Cd14, Eif4a2, Rps16-ps2, Gm7334, Serinc1, Sgk1, Anxa1, Dhx15, Ddx3x, Cdh16,
Eif4a1, Septin7, Cytip, Dennd5a, Npc1, Myl6, Slc3a2, Cyb5r3, Cyba, Plac8, H2-L, Sar1b, Rps10, Mgst1, Slc16a1, Flna, H2-Ab1, Scgb1a1, Enpep, Asah1, Il1a, Gapdh, Ca2, Nedd4, Emb,
Aplp2, Igh-VJ558, Ptp4a1, C1qa, Cxcl2, Psap, Actg1, Alox5ap, Ddx5, Ccl6, Rpl17-ps9, Rpl35a, Mrc1, Spcs2, Fpr2, Lcp1, Ctss, Anxa4, Cybb, Iigp1, Mpeg1, Hexim1, Ftl1, Mylip, Maff,
Vmp1, Lgals9, Etv5, Rps27l, Tnfaip3, Psmd8, Ang, Plek, Krt23, LOC100048552, Ppp1ca, Tsc22d1, Errfi1, Cst3, Gm6788, Apoc1, Amd1, H2az1, Npm1, Rpl36a, Psmb4, Hadh, H2-Q6, Lpl, Rps3a1,
Clec7a, Rap1a, LOC630855, Fxyd5, Rps2, Hspa1a, Thbs1, Gm4076, Dnajb9, Gm10268, Ccl5, Ezr, Pdia3, Bcl2a1d, Anxa3, Atp1b1, S100a9, Herpud1, Gm5643, Hsp90b1, Rps12, Ccl17

Down-regulated or lower (278):
3930401B19Rik, Abca3, Abcc3, Abcd3, Acaa1b, Aco2, Acot7, Acoxl, Acsl5, Ager, Ak7, Akr1b1, Alas1, Alas2, Aldh1a1, Aldh3a1, Arhgdia, Arl3, Atp10d, Atp5f1d, Atp5mc3, Atp6v0d1, Atp6v0e, Bag1, Bcam,
Bex1, Bhlhe40, Bpifb1, Bsg, Btg2, C3, C6, Cav1, Cbr3, Ccl21a, Ccnd1, Ccnl1, Cd24a, Cd3d, Cdh1, Cdkn1c, Cebpa, Ces1d, Cfap126, Cfap144, Chchd10, Cited2, Cldn10, Cldn4, Clic3,
Cndp2, Col3a1, Col6a1, Col6a2, Cox5a, Cox6a1, Cox6b1, Cox7a2, Cp, Crip1, Crip2, Ctdsp1, Cxcl17, Cyb5a, Cyp2b10, Cyp2f2, Cyp2s1, Cyp4b1, Dbi, Dcn, Ddit4, Dntt, Drc12, Dusp1, Dynlrb2,
Ear1, Eef2, Efemp1, Egr1, Eif3f, Elapor1, Elob, Elof1, Elovl1, Fabp5, Fads1, Fah, Fasn, Fos, Fosb, Foxa2, Gabarap, Gclc, Gja1, Glo1, Gm10335, Gm13430, GM19558, Gm3150, GM3601,
Gpam, Gpx1, Gpx2, Gpx4, Gsn, Gstk1, Gstm1, Gstm2, Gstp1, H2ac23, H2aj, H2bc4, H6pd, Hba-a1, Hbb-b2, Hc, Hdc, Hmgcs1, Hp, Hsp90ab1, Hspb1, Icam1, Ier2, Ier3, Igfbp5,
Irf1, Irx3, Itih4, Jun, Junb, Klf10, Klf2, Klf6, Krt19, Krt8, Lamp1, Laptm4b, Ldha, Ldhb, Limd2, LOC100503055, LOC381765, LOC665506, Lpcat1, Lrp10, Lypd2, Lyz2, Map1lc3a, MARC2, Mgp,
Mid1ip1, Mien1, Morf4l1-ps1, Mtch1, Muc1, Myh14, Naxe, Ndufa1, Ndufa12, Ndufa13, Ndufa2, Ndufb11, Ndufv3, Nfkbia, Noct, Npc2, Ear2, Nudc, Nupr1, Osgin1, Pcbp2, Pebp1, Pgd, Phc2, Phlda1,
Plekhb1, Plin2, Pltp, Pnrc1, Polr2a, Polr2i, Polr2l, Pon1, Ppid, Ppp2r1a, Prdx6, Prom1, Prr15l, Prss8, Psenen, Ptprf, Pygb, Rag1, Reg3g, Retnla, Rhob, Ripk4, Rnaset2b, Zfp36, Rnf186,
Romo1, Rpl14, Rpl18a, Rpl21, Rpl23, Rpl23a, Rpl36al, Rpl37a, Rpl38, Rpl39-ps1, Rpl8, Rplp0, Rplp2, Rps11, Rps13, Rps26, Rps27rt, Rps28, Rps29, Rpsa, Rsph3b, S100a11, S100g, Scd1, Scd2,
Scgb3a1, Scgb3a2, Scnn1a, Scnn1b, Sdc4, Selenbp1, Selenop, Selenow, Sfn, Sgpp2, Slc25a39, Slc34a2, Snhg8, Snx17, Acat2, Socs3, Sod1, Sox2, Spint2, Spmip6, Sqle, St14, Stard10, Stat3, Taf10,
Tceal9, Tcp1, Tecr, Tinag, Tkt, Tma7, Tmbim6, Tmc4, Tmem109, Tmem176a, Tmem176b, Tmem212, Tmem50b, Tmem98, Tppp3, Tst, Tuba1a, Tuba1b, Tuba4a, Tubb2b, Tuft1, Txnip, Ubc, Uba52, Uqcrb,
Vcp, Wfdc2, Ywhae
